Set: CPC006 MCF7 6H-bibr1532-80.0
Species: Homo sapiens
Database: Enrichr library LINCS L1000 Chem Pert
Set type: genes differentially expressed after treatment with a drug or compound
Resource: https://clue.io/

Up-regulated or higher (53):
ADH5, ANXA2P2, ASCL1, ASRGL1, ASS1, ATF2, ATP6V0A1, ATXN2L, BCKDHB, BCL7C, CAPG, CAPN6, CBX3, CCDC30, CCL5, CCND2, CD209, CEP76, CLASP2, COL14A1, CPD, DECR2, EDA, ELP4, ENDOU,
EPHX2, FRS2, GM2A, HIC2, HSPA1L, HTR5A, IFNGR1, ITCH, ITGBL1, KDELR2, KIF1C, KTN1, LDB3, MPZL1, NPR1, NUDT18, ODAD2, PNP, PRPF18, PSMB10, PTPN21, SIGLEC8, SLC27A3, TANC2, TCP11L1,
TLCD3A, WHRN, ZNF862

Down-regulated or lower (53):
AAK1 ALDOAP2 ARID1A ASGR1 BEND5 C6orf62 CAPNS1 CAPRIN1 CHRNA5 CISD1 CNOT3 CNOT8 CSNK1A1 DCAF7 DHRS2 DMAC2L DPP6 DSN1 DUSP1 ELAC2 ELP5 EPB41L1 EXOSC2 FBXL5 FKBP4
FN1 GCNT3 GINS3 GNB1 H3C11 HCG4B HOXA10 ICAM3 IFI44L KCNJ12 LPGAT1 LSM5 MRPL19 NRAS PCM1 PLP1 POP4 RRN3 SESN1 SMC4 ST7 TIMP2 TMCO1 TRIB1 TUBB6
ZMIZ1 ZNF79 ZNHIT3
